Gene set: Vorinostat
Species: Homo sapiens
Database: Enrichr library LINCS L1000 Chem Pert Consensus Sigs
Set type: genes differentially expressed after treatment with a drug or compound
Resource: https://maayanlab.cloud/sigcom-lincs/#/Download

Up-regulated or higher (246):
AAMDC, ABCA7, ABCD3, ACOT7, ADCY9, ADD3, ADRB2, AGT, AKAP12, AKR1B10, ALDOB, ALDOC, ANKRD46, ARHGAP29, ARHGEF18, ARHGEF3, ARL3, ASRGL1, ATG2A, ATP1A1, ATP1B1, ATP6V0D1, ATP6V1D, BAMBI, BLVRA,
BLVRB, BNIP3L, CA2, CALCOCO2, CAP1, CAPZB, CAV2, CCND3, CCNG2, CD55, CDKN1A, CDKN1C, CETN2, CFD, CGRRF1, CHCHD7, CHGB, CITED2, CLDND1, COG5, CORO1A, CPD, CPVL, CREG1, CSRP1,
CTR9, CYB5A, CYB5R1, CYFIP2, DCTN3, DHRS2, DNAJB1, DNAJC6, DSTN, DYRK3, EAF2, EDNRB, EFHD1, ENAH, EPB41L2, EZR, FABP7, FADS3, FAM117A, FBLN5, FBXO2, FGD6, FKBP1B, FOXO4, FUCA1,
FYN, G6PD, GABARAPL2, GALNT6, GATM, GCA, GCDH, GDE1, GLO1, GLRX, GM2A, GMCL1, GNAI2, GOLGA7, GPD1L, GPN3, GPR137B, GPX3, GRK5, GRN, GSTA4, HEBP1, HECA, HPCAL1, HSDL2,
HSPA1A, ID2, IDI1, IER3, IFI27, IFI30, IFI6, IFIT1, IFT57, IMPA2, INSIG1, ISG15, ITM2A, ITM2C, JARID2, JPT1, L1CAM, LGALS1, LGMN, LIMCH1, LIPA, LPCAT1, LPIN1, LTA4H, MAGEB2,
MAN2B1, MAOB, MARK4, MAST3, MGST3, MLF1, MMD, MNAT1, MPC1, MSMO1, MT1X, MXRA7, NARF, NCAM1, NDNF, NDRG1, NDRG3, NEU1, NHERF1, NIT1, NME7, NOSIP, NPC1, NPC2, NQO2,
OAT, OLFM4, ORMDL2, OSBPL8, OSTM1, PALLD, PAPSS1, PAPSS2, PBXIP1, PCMT1, PCSK1N, PDE6D, PDP1, PDPK1, PEG10, PEX3, PFKM, PIK3R4, PIN1, PLA2G15, PNMA2, POLG2, POP5, POR, PRDX1,
PRKACA, PRKAR2B, PRSS3, PTGDS, PTPN1, RAB11FIP1, RAB29, RABAC1, RAD9A, RAP2A, RCAN1, RGS2, RHOB, RIDA, RIMS3, ROGDI, RPS6KA1, RRAGD, RRAS, RTN2, RTN3, SCPEP1, SERPINA5, SERPINB9, SERPINE2,
SERPINI1, SF3B5, SGCE, SGK1, SH3BGRL3, SIX1, SKAP2, SLC1A1, SLC25A4, SLC46A3, SLC9A6, SPAG9, SPINK2, SRD5A1, SST, ST3GAL5, STAT1, STK17A, STUB1, STX1A, STX7, STXBP1, TAX1BP1, TBPL1, TIPARP,
TKTL1, TM7SF2, TMSB15A, TNC, TRAK2, TRAPPC4, TSPAN13, TSPAN7, TUBA1A, TUBA4A, TUBB2A, TUBB2B, TUBB4A, UCP2, VAT1, VNN1, WDR47, WDTC1, WFS1, WIPI1, ZNF277

Down-regulated or lower (248):
STAT6 RBMX ZFP36L2 KRT5 SLC5A6 RIPK2 SLC7A1 AK4 NUP50 UBE2C KRT13 PPIF ST7 FOXM1 CASD1 SPDEF AURKA TEAD4 TGFB1I1 CTPS1 NEK3 SLC35F2 SERPINH1 SHMT2 NRIP1
SREK1 NSMAF UBE2E3 BCLAF1 NFKB1 CCNB2 DNAJC2 TNS3 LMNB1 ASPN REPIN1 TCERG1 NSD2 GALNT7 SLTM DUT MICALL1 CDKN1B VEGFA POGK PRC1 TLK1 SUMO3 ESR1 TRIB3
METTL1 CBR3 LMNB2 VRK2 KANK1 ZFP64 PARVB FHL2 SINHCAF CTBP1 GATAD1 MECOM GABPB1 HDGF CLIC2 MUC16 HMGB2 GPX2 FXN KCTD15 AQP9 RABEP2 HNRNPAB HDDC2 ZHX2
GBE1 RPL10 LANCL2 ZBTB38 TMPRSS4 SPATA20 PHF11 SCUBE2 KRT14 SPR BRD1 RNH1 KEAP1 SUV39H1 CYREN VBP1 FASN ALDH3A1 TP53I3 LOX COMT PMF1 FERMT1 FXYD3 NUP62
ADGRA3 STC2 KIF4A COL5A2 FKBP11 CDK2AP1 MCCC2 CAD SPRY2 RTP4 MEPCE DLG5 PDGFA MSRA NME4 NMI ITGB5 SENP6 CEBPD USP22 CCND1 TIMELESS NID1 GSAP PLBD1
GSTT1 MEIS2 UFC1 RAD23B FOSL1 KLK10 PSAT1 TRAF1 OBSL1 NKX3-1 DKK1 ACAT2 LRRC41 SRSF7 COL6A2 GZMB PTX3 MLPH AVEN IRAK1 LTF SLC7A11 MDK MUC5B LARP1
CHD1L GTSE1 SLC25A15 ACYP2 EGFL6 FAM193A TP53 IDO1 SCRN1 STAG1 TSKU MCM2 NBN EPCAM PDIA3 TXNDC15 FBXW4 GALNT12 HOXB2 SLC19A1 CYTIP APOBEC3B MAPK13 MSMB ELF4
HOXB7 MPDU1 STAG2 JADE2 SORBS3 PON2 MSLN CXCL11 ATF1 DEK MYC MZT2A PHF2 PCLAF MRPL15 STEAP1 MCM9 GSTO1 SPRR3 ANP32B PIR PATZ1 ZNF512B ZBED1 KHNYN
ASPSCR1 ING3 TYMS HGSNAT DKC1 CDC25A EXOSC8 OGFOD3 FST NETO2 NAXD RCN1 S100A2 ATF5 CTSO CEBPG POSTN AKAP8 MYO5C TRIM29 ABCC4 TRIP6 ADI1 SLCO1B3 CBS
AUTS2 PLK1 XBP1 CREBBP PCBD1 TNFRSF17 YBX3 SPAG7 ALDH5A1 ZWINT MRPS35 MCM5 SLC2A10 RCC1L REV1 ECPAS STEAP3 RGS5 NFKBIA ZNF282 DCTD P4HTM CCNA2
